Organism: Homo sapiens
Source: ChEA3 benchmark signatures
Content: genes that go down after a single transcription factor is knocked out, knocked down or overexpressed (GEO study)

Genes (475):
ABCA2, ABL1, ACTG1, ACTN4, ADAM10, ADAM8, AGRN, AKT1, ALCAM, ALDOA, ANKRD52, ANLN, ANXA11, APCDD1L, APLP2, APP, ARCN1, ARF1, ARF6, ARHGAP45, ARHGAP5, ARNT2, ASPH, ASPM, ATAD2,
ATP11A, ATP1A1, ATP5F1B, AURKA, AXL, B2M, B4GALT1, BAG6, BAHCC1, BCAR1, BCL3, BLTP2, BMP4, BNIP3, BPNT2, BSG, CA12, CALM3, CALR, CALU, CANX, CAPN15, CARD10, CAVIN1, CBX5,
CCDC50, CCDC85C, CCNA2, CCND3, CCT7, CD276, CD44, CD46, CD74, CD82, CD99L2, CDC20, CDC25B, CDC42BPA, CDC50A, CDCP1, CDH11, CDK6, CDV3, CEMIP, CENPE, CENPF, CEP250, CERS2, CFL1,
CHST15, CIC, CKAP5, CLDN4, CLIC4, CLTC, CNN3, COL12A1, COL18A1, COL5A1, COL7A1, COLGALT1, COPB1, CREB3L1, CREB3L2, CRTAP, CSDE1, CSE1L, CSF1, CTBP1, CTNNB1, CTSA, CTSD, CTSZ, CUL4B,
CYP1B1, DAB2IP, DAG1, DDIT4, DDOST, DDR1, DEK, DHFR, DNM2, DNMT1, DVL1, DYNC2I2, E2F1, ECT2, EDIL3, EEF1G, EEF2, EGFR, EHBP1L1, EHD1, EIF4G1, EIF4G2, ENO1, ENO2, EPHA2,
EPHB4, EPN1, EPS8L2, ERO1A, ERRFI1, FADS1, FADS2, FAM20C, FAM3C, FAM91A1, FBXW5, FGFR1, FGFRL1, FKBP8, FLNA, FN1, FOSL2, FOXM1, FOXP4, FSTL1, FTH1, FUS, FZD7, G6PD, GAA,
GALNT10, GALNT2, GANAB, GAPDH, GAS2L1, GGCX, GNAS, GNB1, GPAA1, GPC1, H2AZ1, H2AZ2, H6PD, HCFC1, HDLBP, HEG1, HIF1A, HIF1AN, HLA-A, HLA-B, HLA-C, HMGN2, HNRNPA1, HNRNPA2B1, HNRNPA3,
HNRNPC, HNRNPD, HNRNPK, HNRNPM, HNRNPU, HNRNPUL1, HOMER2, HPCAL1, HS6ST1, HSD17B12, HSP90AA1, HSP90AB1, HSP90B1, HSPA8, ICAM1, IGFBP4, IGFBP7, IL6ST, ILF3, INPPL1, INSIG1, INTS1, IPO5, IRAK1, IRF2BP2,
IRS1, ITGA2, ITGA3, ITGA6, ITGB1, ITGB4, ITGB5, KANK2, KDELR2, KDM5C, KHNYN, KIAA2013, KIF5B, KIFC1, KIFC3, KIRREL1, KPNB1, KRT80, KTN1, L1CAM, LAMA5, LAMC1, LAMP2, LASP1, LDHA,
LGALS3BP, LMAN1, LMF2, LMNA, LMNB1, LMNB2, LONP1, LOXL4, LPGAT1, LRFN4, LRP10, LRRC61, LTBP4, LY6E, LZTS2, MAGED1, MAGED2, MAMDC4, MAP4K4, MAP7D1, MAPKAPK2, MATR3, MAZ, MBD3, MBOAT7,
MCM3, MELTF, MEX3D, MFSD12, MIB2, MKI67, MLEC, MORC4, MPRIP, MRC2, MTCL2, MTPN, MTRNR2L12, MTSS2, MUC1, MYH10, MYO18A, MYO1B, NACC1, NAP1L1, NCAPD2, NCLN, NCOR2, NECTIN2, NFIC,
NIBAN2, NONO, NPC1, NPLOC4, NRP1, NSD2, NT5E, NUCB1, NUCKS1, NUMA1, NUP188, NUP205, OBSL1, OGFR, OLFML2A, OSMR, P3H1, P4HA1, P4HB, PAK4, PCSK9, PDIA3, PDIA4, PDLIM5, PFKL,
PFKP, PGAM4, PGAP6, PGK1, PHF19, PHLDA1, PIEZO1, PIK3R2, PITPNM1, PITX1, PKD1, PKD1P1, PKM, PLCG1, PLK1, PLOD1, PLP2, PLXNB2, PLXNB3, PLXND1, POGLUT3, POLD1, POLR1G, PPIA, PPM1F,
PPP6R1, PRC1, PRKDC, PRPF8, PRRC2A, PRRC2B, PRSS23, PTBP1, PTMA, PTP4A1, PTPRJ, PXDN, RAB1B, RABL6, RAD21, RAVER1, RBBP7, RBPJ, RCN1, RECQL4, REPIN1, RHOBTB3, RHOC, RPL13A, RPL7A,
RPL8, RPLP0, RPN2, RPS2, RPS4X, RPS6KA4, RPSA, RRBP1, S100A9, SAMD1, SAPCD2, SBF1, SBNO2, SCRIB, SDC3, SELENOF, SEMA3B, SEMA4B, SEMA6B, SEPTIN9, SERPINH1, SH3GL1, SHC1, SLC16A3, SLC25A6,
SLC2A1, SLC2A4RG, SLC35B2, SLC35E1, SLC38A9, SLC39A10, SLC39A7, SLC43A3, SLC44A2, SLC4A2, SLC52A2, SMARCA4, SMC1A, SMC2, SMC3, SMC4, SNRNP200, SON, SORCS2, SORT1, SPRED1, SPTAN1, SREBF1, SREBF2, SRSF1,
SSH1, SSR1, SSRP1, STAT3, STIM1, STT3A, STT3B, SUN2, SUPT16H, SURF4, SYDE1, TAGLN2, TAPBP, TBC1D9B, TCF7L1, TCIRG1, TFRC, TGFB2, TGFBI, TGOLN2, THBS1, TK1, TLE3, TMBIM6, TMED5,
TMEM123, TMEM132A, TMPO, TNFAIP2, TNFRSF21, TNPO1, TNRC18, TNS3, TONSL, TOP2A, TOR4A, TPGS2, TPI1, TPR, TPX2, TRIM28, TRIM8, TTC3, TTYH3, TUBA1B, TUBA1C, TUBB2A, TUBB3, TUBB4B, TWSG1,
TXNDC5, TXNRD1, TYMS, U2AF2, UBE2D3, UBE2S, UBQLN1, UHRF1, UNC13D, USP22, USP9X, VASN, VWA1, WDR1, WNK1, XPO1, XRCC6, YWHAQ, YWHAZ, ZBTB38, ZBTB4, ZFAND5, ZMIZ1, ZNF395, ZNF703

Experiment: STAT3 SIRNA MDAMB231 HUMAN GSE85579 RNASEQ DOWN
